CPC013 A375 6H-BRD-K09854848-10.0
Homo sapiens, Enrichr library LINCS L1000 Chem Pert

Set type: genes differentially expressed after treatment with a drug or compound
Resource: https://clue.io/

Up-regulated or higher (71):
AURKA, HYMAI, UBE2C, VWA7, RPA2, GABRG2, DYSF, HNF4G, LAP3, EPOR, HSPG2, EPS8, INKA2, ST3GAL6, CCDC59, CYP51A1, C11orf71, KIF18B, CALCRL, TAF1A, ITGB3, RAD50, HOMER2, AGRN, UTP14A,
ELF5, SMYD3, NPBWR2, ANK1, ZNF787, ITPR1, BCLAF1, AP2S1, CBLL1, ZNF10, ERG, ARHGAP35, PMPCA, PMP22, RARB, PTK2B, FOXC2, ELAC2, NPTN, TGFB2, ARSD, NR2F6, LPCAT4, ABCD3, ARHGAP33,
ATP2B3, PRCP, NR0B2, SZRD1, ARL6IP1, NPR2, CLEC16A, PSORS1C2, POLD4, CACNG5, C1orf116, ICAM2, PNLIPRP2, PSG1, EN1, IDS, APOE, CEP104, IPO9, GOLGB1, NR0B1

Down-regulated or lower (30):
ASB4, EYA2, NGRN, TMCO1, ARHGAP25, COPS8, CBS, AK2, STAT3, ARPC2, HAND2, DNPH1, ADCY9, BABAM2, TP53BP1, CUL9, BCL2L13, FCGBP, ENOPH1, IGF2R, DPY19L2P2, CNOT4, DFFB, CALD1, COPB2,
AIF1, INF2, BHLHE40, BCR, ASF1A
